Organism: Homo sapiens
Source: Harmonizome dataset LINCS L1000 CMAP Signatures of Differentially Expressed Genes for Small Molecules
Set type: small molecule perturbation
Association: gene-small molecule associations by differential expression of gene following small molecule perturbation
Measurement: gene expression by L1000 assay

Increased expression (81):
- 1060P11.3
- ABHD4 (abhydrolase domain containing 4, N-acyl phospholipase B)
- ACKR3 (atypical chemokine receptor 3)
- ACP5 (acid phosphatase 5, tartrate resistant)
- ADAM28 (ADAM metallopeptidase domain 28)
- AKR1C2 (aldo-keto reductase family 1 member C2)
- ANKRD36B (ankyrin repeat domain 36B)
- ATF3 (activating transcription factor 3)
- BTG1 (BTG anti-proliferation factor 1)
- CAMLG (calcium modulating ligand)
- CD9 (CD9 molecule)
- CFD (complement factor D)
- CNPPD1 (cyclin Pas1/PHO80 domain containing 1)
- CST1 (cystatin SN)
- CTDSP2 (CTD small phosphatase 2)
- CTH (cystathionine gamma-lyase)
- CXCL8 (C-X-C motif chemokine ligand 8)
- CXCR4 (C-X-C motif chemokine receptor 4)
- CYP1B1 (cytochrome P450 family 1 subfamily B member 1)
- DDX3Y (DEAD-box helicase 3 Y-linked)
- DNAJB2 (DnaJ heat shock protein family (Hsp40) member B2)
- EIF1AY (eukaryotic translation initiation factor 1A Y-linked)
- EIF3E (eukaryotic translation initiation factor 3 subunit E)
- EIF4B (eukaryotic translation initiation factor 4B)
- FAXDC2 (fatty acid hydroxylase domain containing 2)
- FOSB (FosB proto-oncogene, AP-1 transcription factor subunit)
- FOXO1 (forkhead box O1)
- FOXO4 (forkhead box O4)
- GABARAPL1 (GABA type A receptor associated protein like 1)
- GCC2 (GRIP and coiled-coil domain containing 2)
- HBP1 (HMG-box transcription factor 1)
- HECA (HECA ribonucleoprotein granule regulator)
- HMOX1 (heme oxygenase 1)
- HSD17B11 (hydroxysteroid 17-beta dehydrogenase 11)
- IFITM1 (interferon induced transmembrane protein 1)
- IGBP1 (immunoglobulin binding protein 1)
- KDM5D (lysine demethylase 5D)
- KLHL21 (kelch like family member 21)
- KYNU (kynureninase)
- LBH (LBH regulator of Wnt signaling pathway)
- LITAF (lipopolysaccharide induced TNF factor)
- LXN (latexin)
- MCOLN1 (mucolipin TRP cation channel 1)
- MXI1 (MAX interactor 1, dimerization protein)
- N4BP2L1 (NEDD4 binding protein 2 like 1)
- NDRG1 (N-myc downstream regulated 1)
- NPC1 (NPC intracellular cholesterol transporter 1)
- PAEP (progestagen associated endometrial protein)
- PDK4 (pyruvate dehydrogenase kinase 4)
- PECR (peroxisomal trans-2-enoyl-CoA reductase)
- PIK3IP1 (phosphoinositide-3-kinase interacting protein 1)
- PNRC1 (proline rich nuclear receptor coactivator 1)
- RALA (RAS like proto-oncogene A)
- RARRES1 (retinoic acid receptor responder 1)
- RB1CC1 (RB1 inducible coiled-coil 1)
- RELB (RELB proto-oncogene, NF-kB subunit)
- RIOK3 (RIO kinase 3)
- RNASET2 (ribonuclease T2)
- SDCBP (syndecan binding protein)
- SELENOP (selenoprotein P)
- SEMA4C (semaphorin 4C)
- SLC35F2 (solute carrier family 35 member F2)
- SLC44A4 (solute carrier family 44 member 4)
- SLC7A11 (solute carrier family 7 member 11)
- SNHG32 (small nucleolar RNA host gene 32)
- SOX4 (SRY-box transcription factor 4)
- SPATA20 (spermatogenesis associated 20)
- SQSTM1 (sequestosome 1)
- SST (somatostatin)
- ST6GALNAC2 (ST6 N-acetylgalactosaminide alpha-2,6-sialyltransferase 2)
- STX1A (syntaxin 1A)
- TCFL5 (transcription factor like 5)
- TFPI (tissue factor pathway inhibitor)
- TGIF1 (TGFB induced factor homeobox 1)
- TNFSF10 (TNF superfamily member 10)
- TPP1 (tripeptidyl peptidase 1)
- TRAF5 (TNF receptor associated factor 5)
- TSC22D3 (TSC22 domain family member 3)
- YPEL5 (yippee like 5)
- ZNF277 (zinc finger protein 277)
- ZNF91 (zinc finger protein 91)

Decreased expression (66):
- ATP5MC1 (ATP synthase membrane subunit c locus 1)
- TYMS (thymidylate synthetase)
- FGFBP1 (fibroblast growth factor binding protein 1)
- RRM2 (ribonucleotide reductase regulatory subunit M2)
- TIMM8B (translocase of inner mitochondrial membrane 8 homolog B)
- ANXA3 (annexin A3)
- UBE2S (ubiquitin conjugating enzyme E2 S)
- MALL (mal, T cell differentiation protein like)
- PDIA4 (protein disulfide isomerase family A member 4)
- UAP1 (UDP-N-acetylglucosamine pyrophosphorylase 1)
- ZWINT (ZW10 interacting kinetochore protein)
- STIP1 (stress induced phosphoprotein 1)
- CSE1L (chromosome segregation 1 like)
- PCNA (proliferating cell nuclear antigen)
- LAP3 (leucine aminopeptidase 3)
- ARHGDIA (Rho GDP dissociation inhibitor alpha)
- XIST (X inactive specific transcript)
- IARS1 (isoleucyl-tRNA synthetase 1)
- PRSS23 (serine protease 23)
- GINS2 (GINS complex subunit 2)
- CSRP2 (cysteine and glycine rich protein 2)
- CNN3 (calponin 3)
- NME1 (NME/NM23 nucleoside diphosphate kinase 1)
- NEBL (nebulette)
- PI3 (peptidase inhibitor 3)
- CDC25A (cell division cycle 25A)
- HNRNPAB (heterogeneous nuclear ribonucleoprotein A/B)
- ELOVL6 (ELOVL fatty acid elongase 6)
- CYCS (cytochrome c, somatic)
- MCAM (melanoma cell adhesion molecule)
- PPP1R3C (protein phosphatase 1 regulatory subunit 3C)
- CD44 (CD44 molecule (IN blood group))
- KPNA2 (karyopherin subunit alpha 2)
- IGL (immunoglobulin lambda locus)
- FEN1 (flap structure-specific endonuclease 1)
- MSMO1 (methylsterol monooxygenase 1)
- DHCR24 (24-dehydrocholesterol reductase)
- SFRP1 (secreted frizzled related protein 1)
- PAICS (phosphoribosylaminoimidazole carboxylase and phosphoribosylaminoimidazolesuccinocarboxamide synthase)
- ZDHHC6 (zDHHC palmitoyltransferase 6)
- HACD3 (3-hydroxyacyl-CoA dehydratase 3)
- CXCL10 (C-X-C motif chemokine ligand 10)
- KLK5 (kallikrein related peptidase 5)
- C1QBP (complement C1q binding protein)
- RANBP1 (RAN binding protein 1)
- TUBG1 (tubulin gamma 1)
- SCD (stearoyl-CoA desaturase)
- PHLDA1 (pleckstrin homology like domain family A member 1)
- PCLAF (PCNA clamp associated factor)
- DHCR7 (7-dehydrocholesterol reductase)
- KLK10 (kallikrein related peptidase 10)
- C3 (complement C3)
- CRABP2 (cellular retinoic acid binding protein 2)
- MYCBP (MYC binding protein)
- PAM (peptidylglycine alpha-amidating monooxygenase)
- KRT14 (keratin 14)
- SKP2 (S-phase kinase associated protein 2)
- GINS1 (GINS complex subunit 1)
- SOX9 (SRY-box transcription factor 9)
- USP13 (ubiquitin specific peptidase 13)
- KANK1 (KN motif and ankyrin repeat domains 1)
- PARP1 (poly(ADP-ribose) polymerase 1)
- EIF4G1 (eukaryotic translation initiation factor 4 gamma 1)
- SRM (spermidine synthase)
- ILF2 (interleukin enhancer binding factor 2)
- CXCL9 (C-X-C motif chemokine ligand 9)

Set: BRD-K42918627_GSK-2126458_HME1_24_h_3.33_um
